# glipizide-2008

Organism: Homo sapiens
Source: Harmonizome dataset CMAP Signatures of Differentially Expressed Genes for Small Molecules
Set type: small molecule perturbation
Association: gene-small molecule associations by differential expression of gene following small molecule perturbation
Measurement: gene expression by microarray

Increased expression (99):
ABCA2, ACBD4, AHI1, APBA2, APOBEC3C, BICRA, BLK, BSCL2, CA5BP1, CACFD1, CACYBP, CAMKMT, CAST, CCPG1, CD22, CDHR2, CDS2, CENPT, CHAC1, CIDEC, CLDN11, CRYM, CUZD1, CWF19L1, CYB561,
DCAF1, DGCR11, EPHA1, EPM2A, EPX, FASTK, FCGR2C, FCGRT, FKBP6, FYB1, G6PD, GABPB1, GNL3L, GSK3A, GTSE1, HGF, HIVEP3, IFITM3, IGHM, IQSEC1, IRF2, ITSN1, KIR2DL4, KLHL18, KRT32,
LAD1, LILRB1, LTB4R, MASP2, MCTP2, MED27, MSH3, MST1, MTHFS, MTMR3, N4BP1, N4BP2L1, NADK, NPEPL1, PBX2, PFKFB3, PGC, PHLPP2, PID1, PLEK2, PLPPR2, PPM1G, PPP6R2, PSD4, RAP1GAP,
RETREG1, RFNG, RHPN1-AS1, RNF144A, SDC2, SLC2A1, SNX19, SUGP1, SULT1B1, SYMPK, SYT13, TBL1X, TCN1, TFE3, TMPRSS5, TNFRSF21, TP63, TRAC, USP46, ZNF219, ZNF224, ZNF23, ZNF518A, ZNF747

Decreased expression (99):
AAAS, ACADS, ACTR8, AHR, ARG1, ATAT1, ATXN2, B3GNT1, BAP1, BCL2L14, C5orf15, CCNP, CD244, CD248, CDC25B, CDKN1A, CEP170B, CHRNA2, CHST5, CLPB, CNP, CSRNP2, CTNNAL1, DBR1, DCUN1D2,
DEAF1, DENND1A, DNAJA4, ECM1, ELP5, ERCC6L, EXOC5, FAAP100, FAF1, FANCF, FBRS, FOXM1, H2BC7, HACD3, IFIT2, INO80D, ITPKC, JRKL, KCNN1, KCNS1, KIF18A, KIFAP3, LOC729164, MAPKAP1, MNS1,
MON1B, MTERF4, MTMR11, MX2, NDUFB6, NEK11, OR7E156P, PALM, PCSK7, PDZD8, PGPEP1, PITPNM1, PMEL, PRPSAP1, PSKH1, RECQL4, RNASE6, RNASEL, RNF170, S1PR4, SATB1, SCYL3, SLC28A3, SLC39A1, SLC39A7,
SMC6, STXBP2, TAF12, TAP1, TARS2, TMEM127, TMEM14A, TMPRSS6, TOPORS, TRIM22, TRIM45, TYW2, UNC93B1, UNKL, VASP, VILL, XDH, ZBTB39, ZDHHC13, ZNF134, ZNF32, ZNF536, ZNF606, ZNF804A
